Genes Changed In WT Mice Treated With AAV9-Eif2a-Nme1-EF2a-GFP Vs Control GSE141856
Mus musculus, Enrichr library HDSigDB Mouse 2021

Study: GSE141856
Set type: gene signatures collected for Huntington's disease research
Resource: https://www.hdinhd.org/

Genes (66):
- Cntn5 (contactin 5)
- Ppp1r1b (protein phosphatase 1, regulatory inhibitor subunit 1B)
- Cnot1 (CCR4-NOT transcription complex, subunit 1)
- Aplp1 (amyloid beta precursor like protein 1)
- Bcl2 (B cell leukemia/lymphoma 2)
- Ano3 (anoctamin 3)
- Tmsb4x (thymosin, beta 4, X chromosome)
- Plcb1 (phospholipase C, beta 1)
- Hpca (hippocalcin)
- Samd5 (sterile alpha motif domain containing 5)
- Hnrnpd (heterogeneous nuclear ribonucleoprotein D)
- Lrrc4c (leucine rich repeat containing 4C)
- Xrn2 (5'-3' exoribonuclease 2)
- Sec61a2 (SEC61 translocon subunit alpha 2)
- Ankrd33b (ankyrin repeat domain 33B)
- Apoe (apolipoprotein E)
- Phactr1 (phosphatase and actin regulator 1)
- Chd8 (chromodomain helicase DNA binding protein 8)
- Tulp4 (TUB like protein 4)
- Clk4 (CDC like kinase 4)
- Ssbp2 (single-stranded DNA binding protein 2)
- Mir100hg (Mir100 Mirlet7a-2 Mir125b-1 cluster host gene)
- Ddx50 (DExD box helicase 50)
- Rbm33 (RNA binding motif protein 33)
- Strn4 (striatin, calmodulin binding protein 4)
- Cyld (CYLD lysine 63 deubiquitinase)
- Gas5 (growth arrest specific 5)
- Rhobtb2 (Rho-related BTB domain containing 2)
- Ptpn5 (protein tyrosine phosphatase, non-receptor type 5)
- Polb (polymerase (DNA directed), beta)
- Serpine2 (serine (or cysteine) peptidase inhibitor, clade E, member 2)
- Synj2bp (synaptojanin 2 binding protein)
- Tenm4 (teneurin transmembrane protein 4)
- Caprin1 (cell cycle associated protein 1)
- Ryr2 (ryanodine receptor 2, cardiac)
- Ndrg4 (N-myc downstream regulated gene 4)
- Rab6b (RAB6B, member RAS oncogene family)
- Ripor2 (RHO family interacting cell polarization regulator 2)
- Celf3 (CUGBP, Elav-like family member 3)
- Crebzf (CREB/ATF bZIP transcription factor)
- Cep70 (centrosomal protein 70)
- Clasp1 (CLIP associating protein 1)
- Rassf8 (Ras association (RalGDS/AF-6) domain family (N-terminal) member 8)
- Nbea (neurobeachin)
- Erc2 (ELKS/RAB6-interacting/CAST family member 2)
- Mbd5 (methyl-CpG binding domain protein 5)
- Akap5 (A kinase anchor protein 5)
- Nme1 (NME/NM23 nucleoside diphosphate kinase 1)
- Ylpm1 (YLP motif containing 1)
- Serbp1 (serpine1 mRNA binding protein 1)
- Ccnt2 (cyclin T2)
- Cisd2 (CDGSH iron sulfur domain 2)
- Hdgfl3 (HDGF like 3)
- Kmt5b (lysine methyltransferase 5B)
- Cnr1 (cannabinoid receptor 1)
- Cox8a (cytochrome c oxidase subunit 8A)
- Tsnax (translin-associated factor X)
- Srsf2 (serine and arginine-rich splicing factor 2)
- Srrm2 (serine/arginine repetitive matrix 2)
- Tspan7 (tetraspanin 7)
- Chordc1 (cysteine and histidine rich domain containing 1)
- Man1a2 (mannosidase, alpha, class 1A, member 2)
- Itm2c (integral membrane protein 2C)
- Mysm1 (myb-like, SWIRM and MPN domains 1)
- Me3 (malic enzyme 3, NADP(+)-dependent, mitochondrial)
- Mhrt (myosin heavy chain associated RNA transcript)
